Gene list: GSE195568 1 V 7 PALBOCICLIB HUMAN
Species: Homo sapiens
Database: Enrichr library RummaGEO DrugPerturbations 2025
Study: GSE195568
Set type: genes differentially expressed after treatment with a drug or compound
Resource: https://rummageo.com/

Up-regulated or higher (136):
OS9 DRAM1 ATP6AP2 B4GALT7 IGFBP3 PIK3IP1 MYCBP2 BBLN BLTP2 ST3GAL1 MAP1B LOXL2 APP MAP1LC3B SMPD1 ATP6V0E1 ZHX2 MOGAT1 BSDC1 SELENOW CUX1 DGCR2 CYB561D1 C5orf46 PLOD1
ICAM1 ATOSB NABP1 TIMP2 KCTD11 FTH1 ZNF432 CENPT FAM174A GCC2 PXDN GNPTG ATRN SCARF2 RNF150 NBEAL1 STK38 TMED3 CYB5R3 C1D BAMBI SLC31A1 TMEM45A TBC1D2B SUMF1
LGALS9C NT5C2 STAT2 SSH1 ARSA REEP6 LGALS3BP NOMO1 OSMR HSD17B12 TRPM4 PDIA3 SARAF TOR1B CYB5R1 DNAH5 TRAM2 ZFAND3 SERINC3 LGMN APLP2 JAG2 FBXL2 CDK6 CHPF
AHCYL2 NDRG1 MAN1B1 PEAK1 NDFIP1 PLD3 ITGB5 SETD7 NXF3 GPR107 PERP COXFA4L3 EPAS1 ITGB3 BACE2 AK4 TMEM178B GABARAPL1 CSRNP2 B4GALT4 CD151 SGSH LRP10 MANBA PBXIP1
HEATR5A TBC1D9B LRPAP1 MAN2B2 GNPTAB CEACAM1 CD99L2 MNMIP1 ZNFX1 BCAR1 CPA4 MRGPRX3 PIGS BTBD9 VCL OPTN CALU TIMP1 SEC61A1 HOOK2 KRT38 MID2 RPN2 P4HA1 CD81
DNASE1L1 PLPPR2 GALNT2 PLPP1 FAM234A UBE2QL1 PIK3R2 TMED9 MINDY2 STX12 DYNLT3

Down-regulated or lower (264):
ADGRG5, ANLN, ARHGAP11A, ARHGAP11B, ARHGEF39, ARL6IP1, ASF1B, ASPM, AURKB, BARD1, BLM, BTG3, BUB1, BUB1B, BUD13, C18orf54, C1orf74, CCHCR1, CCNA2, CCNB1, CCNB2, CCNE2, CCNF, CCP110, CDC20,
CDC25C, CDC45, CDC7, CDCA3, CDCA8, CDK1, CDKN2C, CDKN3, CDT1, CENPA, CENPF, CENPH, CENPK, CENPM, CENPW, CEP55, CEP70, CHCHD4, CHDH, CHTOP, CIP2A, CKAP2, CKAP2L, CLSPN, CNTRL,
COLEC11, CPSF6, DAZAP1, DDX39B, DEPDC1, DEPDC1B, DHDDS, DHFR, DLGAP5, DLX1, DNAAF6, DOT1L, DTYMK, DUS3L, DYNC2I2, E2F2, E2F8, ELOVL6, ERCC6L, ESCO2, EXO1, FAM111B, FANCA, FANCD2, FANCE,
FANCI, FBXO5, FOXM1, GALP, GAS2L3, GINS2, GLI3, GMNN, GPSM2, GTPBP6, GTSE1, H1-10, H1-3, H1-4, H1-5, H2AC11, H2AC12, H2AC19, H2AC20, H2AC21, H2AC4, H2AC7, H2AZ2, H2BC11, H2BC13,
H2BC14, H2BC17, H2BC18, H2BC21, H2BC3, H2BC4, H2BC5, H3C13, H3C7, H4C15, HASPIN, HBB, HDGF, HELLS, HIRIP3, HJURP, HMBS, HMGB2, HMGN2, HMMR, HNRNPA2B1, HNRNPA3, HNRNPM, HNRNPR, HYLS1,
ILF3, IMPA2, IQGAP3, KIF11, KIF14, KIF15, KIF18B, KIF20A, KIF20B, KIF22, KIF23, KIF2C, KIF4A, KIFC1, KNL1, KNTC1, LBR, LMNB1, LRIF1, LSM6, MAD2L1, MAZ, MCIDAS, MCM10, MGME1,
MIS18BP1, MKI67, MND1, MRPL23, MRPL48, MTFP1, MXD3, MYBL2, MYO19, MZT1, NAA16, NCAPD2, NCAPG, NCAPG2, NCAPH, NCAPH2, NDC80, NEIL3, NEK2, NEURL1B, NOSTRIN, NSD2, NUDT6, NUF2, NUP107,
NUSAP1, OIP5, PAQR5, PBK, PCLAF, PCNA, PHF19, PIMREG, PKMYT1, PLK1, PLK4, PLP2, POLE2, POLK, PRC1, PRIM1, PSRC1, PTMA, PTTG1, QSER1, RACGAP1, RAD51AP1, RAD54L, RANBP1, RBMX,
RCC1, RCCD1, REXO5, RFC4, RHNO1, RIBC2, RNASEH2B, RNF112, RRM2, RUMY2, RUVBL1, SACK1D, SAXO6, SENP1, SET, SF3B3, SFPQ, SFXN2, SGO1, SH2D4B, SHCBP1, SKA1, SKA3, SLC25A15, SLFN13,
SMC3, SMC4, SMNDC1, SNRPD2, SNRPG, SPAG5, SPC24, SPC25, SPIN4, SRP9, SRSF3, STMN1, TACC3, TAFAZZIN, TCERG1, TCHP, TFAP4, TICRR, TIMELESS, TIPE1, TMA16, TMPO, TOP2A, TRA2B, TRIM59,
TROAP, TTF2, TTK, TYMS, U2AF1, UBE2T, UBR7, UHRF1, USP25, WDR4, WDR76, ZNF367, ZNF511, ZWINT
